Set: ACTL6B
Species: Homo sapiens
Database: Harmonizome dataset CM4AI KOLF21J CRISPRi Gene Perturbation Atlas
Description: actin-like 6B. The protein encoded by this gene is a member of a family of actin-related proteins (ARPs) which share significant amino acid sequence identity to conventional actins. Both actins and ARPs have an actin fold, which is an ATP-binding cleft, as a common feature. The ARPs are involved in diverse cellular processes, including vesicular transport, spindle orientation, nuclear migration and chromatin remodeling. This gene encodes a subunit of the BAF (BRG1/brm-associated factor) complex in mammals, which is functionally related to SWI/SNF complex in S. cerevisiae and Drosophila; the latter is thought to facilitate transcriptional activation of specific genes by antagonizing chromatin-mediated transcriptional repression. This subunit may be involved in the regulation of genes by structural modulation of their chromatin, specifically in the brain. [provided by RefSeq, Jul 2008] (NCBI Entrez Gene Database, 51412)
Set type: gene perturbation
Association: gene-gene perturbation associations by differential expression of gene A following perturbation of gene B
Measurement: gene expression by RNA-seq

Increased expression (239):
SAMD5, LAMP5, NUDT18, GPR62, BOLL, MAGED4, GPR132, OXGR1, KCNC2, PLA2G4D, VCX3A, ALPK2, SLC30A4, NPPA, FAM186A, HOPX, GALNT15, TBPL2, OR52N5, HRG, GOLGA8N, SLC22A25, OR1I1, OXT, LRRC56,
SIGLEC5, PDYN, WNT3A, PAX5, TUBA3D, SCNN1G, ZNF560, ADTRP, SLC25A47, PCDHGB3, GRIA2, OC90, HOXB3, TWIST1, FAM9C, GAD2, ITIH1, KLLN, GRIN2C, FAM216B, MMP27, SIGLEC7, HBB, OCSTAMP, PSCA,
C1orf141, PCDH8, SLC23A3, SPINT3, G6PC2, MGAM2, SPATA31H1, ABCC12, TMPRSS3, GRAP, UGT2B4, VSIG2, C1QA, LTB, STARD6, TAF9B, KRT86, RHCG, MDFIC2, MYMK, CFAP276, PLAAT4, DDC, GBP6, VN1R1,
MGAT4D, SAMD11, TARM1, OOSP1, LRRD1, CLEC12A, CEMP1, KNG1, MC4R, PLIN4, CABP4, MAGEA2, LILRA2, TMEM225, CD5, SAA4, CCR4, MYOC, MIP, GAST, KLHL33, PLVAP, SIX6, ZFP57, CD3G,
THBD, CNTF, TMEM132E, EBF2, PRF1, KLHL40, HTR2A, IL9R, CYBB, FCN1, NLRP14, CDH17, CARD6, CYP2D6, CT55, S100A14, CCL17, PRPH, IFITM5, MUC7, TTC9B, RSPH10B, CHRNA1, CRTAM, HK3,
HLA-DOB, SLC7A9, C2orf66, PKHD1L1, IGIP, ABCA10, TMEM52B, MEIS1, TCN1, SEZ6L, RAD9B, CEACAM21, C22orf31, KCNH3, ADAM18, GOLGA8M, PASD1, AMPD1, FITM1, MYOZ2, SLITRK1, PPEF2, NLRP3, KCNA1, NBPF3,
EPHX4, PFDN1, ATAD3A, FUT4, SPDYE17, CPLX1, PCDHGA7, SHISAL2A, GSAP, MSANTD7, IKBKE, VEGFD, ZC3H14, DNAJC2, TNIP2, TRIM56, ALG3, ST6GALNAC3, SIRT5, RSRP1, CNIH3, TIGD5, ANKH, GRIN3B, SLC6A17,
ASB17, CRYGB, PCDHA9, NDUFA11, CPS1, GTF2H2, CHCHD6, OSGEPL1, SLC22A6, CHRND, USP25, ZBTB35, DDX24, SUSD1, UTS2R, ZNF732, CDC42EP1, PAF1, SRPRA, TENT5B, CPAMD8, HNRNPL, PANK3, DPPA3, GLI4,
IL13RA1, FCGRT, GM2A, MYEF2, EFEMP1, ADGRL2, TAF1D, HAUS2, ELMOD1, C16orf46, TENT2, ZNF626, DYRK1A, SEMA3D, ARL17B, DNALI1, IFNGR1, AGFG2, TMEM106A, C2orf68, CHML, OCIAD1, LPP, ANO7, GALNT2,
FOXM1, FKBP15, MUC12, CRIM1, CLN3, SH2B2, PDSS1, PDGFB, GLMN, GNPTAB, ZNF852, ASPH, PI15, RUFY2

Decreased expression (118):
- NBPF8 (NBPF member 8)
- KIF12 (kinesin family member 12)
- RPL3L (ribosomal protein L3 like)
- INHA (inhibin subunit alpha)
- TSPAN8 (tetraspanin 8)
- AZU1 (azurocidin 1)
- AHSG (alpha 2-HS glycoprotein)
- ANXA1 (annexin A1)
- XKR3 (XK related 3)
- LY6G5C (lymphocyte antigen 6 family member G5C)
- FSTL3 (follistatin like 3)
- ANKRD33 (ankyrin repeat domain 33)
- IL2RB (interleukin 2 receptor subunit beta)
- C4orf50 (chromosome 4 open reading frame 50)
- MEP1B (meprin A subunit beta)
- ACSL1 (acyl-CoA synthetase long chain family member 1)
- LRRTM2 (leucine rich repeat transmembrane neuronal 2)
- CACNA1I (calcium voltage-gated channel subunit alpha1 I)
- SULT1A2 (sulfotransferase family 1A member 2)
- CYP2E1 (cytochrome P450 family 2 subfamily E member 1)
- MUSK (muscle associated receptor tyrosine kinase)
- MS4A15 (membrane spanning 4-domains A15)
- VCX3B (variable charge X-linked 3B)
- TMEM217 (transmembrane protein 217)
- UPK3A (uroplakin 3A)
- DQX1 (DEAQ-box RNA dependent ATPase 1)
- LRRC26 (leucine rich repeat containing 26)
- SMIM38 (small integral membrane protein 38)
- C2CD4B (C2 calcium dependent domain containing 4B)
- DAPL1 (death associated protein like 1)
- GRIN1 (glutamate ionotropic receptor NMDA type subunit 1)
- CES4A (carboxylesterase 4A)
- DAGLB (diacylglycerol lipase beta)
- EPOP (elongin BC and polycomb repressive complex 2 associated protein)
- GAL3ST2 (galactose-3-O-sulfotransferase 2)
- CTSF (cathepsin F)
- CFAP119 (cilia and flagella associated protein 119)
- CD200R1L (CD200 receptor 1 like)
- RPS6KL1 (ribosomal protein S6 kinase like 1)
- SDCBP2 (syndecan binding protein 2)
- HLA-C (major histocompatibility complex, class I, C)
- TRIM45 (tripartite motif containing 45)
- GRHL1 (grainyhead like transcription factor 1)
- TEX30 (testis expressed 30)
- ARRDC2 (arrestin domain containing 2)
- TNC (tenascin C)
- CLSTN2 (calsyntenin 2)
- TSC22D1 (TSC22 domain family member 1)
- PUS7L (pseudouridine synthase 7 like)
- NBPF10 (NBPF member 10)
- ANKDD1B (ankyrin repeat and death domain containing 1B)
- ADH4 (alcohol dehydrogenase 4 (class II), pi polypeptide)
- MAFA (MAF bZIP transcription factor A)
- SMIM36 (small integral membrane protein 36)
- GNL2 (G protein nucleolar 2)
- PCYOX1 (prenylcysteine oxidase 1)
- CDC42EP3 (CDC42 effector protein 3)
- PHLDB2 (pleckstrin homology like domain family B member 2)
- PDSS2 (decaprenyl diphosphate synthase subunit 2)
- UPP1 (uridine phosphorylase 1)
- KRT10 (keratin 10)
- GNPNAT1 (glucosamine-phosphate N-acetyltransferase 1)
- UTP25 (UTP25 small subunit processome component)
- RPL31 (ribosomal protein L31)
- RPLP1 (ribosomal protein lateral stalk subunit P1)
- OSCAR (osteoclast associated Ig-like receptor)
- FAM3C (FAM3 metabolism regulating signaling molecule C)
- PCBP2 (poly(rC) binding protein 2)
- KPNA2 (karyopherin subunit alpha 2)
- SCAP (SREBF chaperone)
- SLC7A6OS (solute carrier family 7 member 6 opposite strand)
- RETSAT (retinol saturase)
- SBF2 (SET binding factor 2)
- ZNF830 (zinc finger protein 830)
- C4orf51 (chromosome 4 open reading frame 51)
- OSGEP (O-sialoglycoprotein endopeptidase)
- TRIM61 (tripartite motif containing 61)
- ST6GALNAC5 (ST6 N-acetylgalactosaminide alpha-2,6-sialyltransferase 5)
- VWA1 (von Willebrand factor A domain containing 1)
- MELTF (melanotransferrin)
- CLDN18 (claudin 18)
- CCDC71L (coiled-coil domain containing 71 like)
- USP38 (ubiquitin specific peptidase 38)
- ANGPTL4 (angiopoietin like 4)
- ANKMY1 (ankyrin repeat and MYND domain containing 1)
- PTTG1 (PTTG1 regulator of sister chromatid separation, securin)
- DDX47 (DEAD-box helicase 47)
- MIGA1 (mitoguardin 1)
- RPL36AL (ribosomal protein L36a like)
- TLNRD1 (talin rod domain containing 1)
- PCLO (piccolo presynaptic cytomatrix protein)
- SRD5A3 (steroid 5 alpha-reductase 3)
- ERGIC3 (ERGIC and golgi 3)
- SMARCD2 (SWI/SNF related BAF chromatin remodeling complex subunit D2)
- CCNI (cyclin I)
- RPS10 (ribosomal protein S10)
- MT1G (metallothionein 1G)
- DNHD1 (dynein heavy chain domain 1)
- NTS (neurotensin)
- H2BC14 (H2B clustered histone 14)
- ADSL (adenylosuccinate lyase)
- HPDL (4-hydroxyphenylpyruvate dioxygenase like)
- MAPRE2 (microtubule associated protein RP/EB family member 2)
- PTPN18 (protein tyrosine phosphatase non-receptor type 18)
- PRPF8 (pre-mRNA processing factor 8)
- EIF2AK2 (eukaryotic translation initiation factor 2 alpha kinase 2)
- CDC25B (cell division cycle 25B)
- GNG11 (G protein subunit gamma 11)
- JRKL (JRK like)
- CHCHD1 (coiled-coil-helix-coiled-coil-helix domain containing 1)
- SLC7A10 (solute carrier family 7 member 10)
- OLFM1 (olfactomedin 1)
- LAMTOR5 (late endosomal/lysosomal adaptor, MAPK and MTOR activator 5)
- C5orf24 (chromosome 5 open reading frame 24)
- SIPA1L1 (signal induced proliferation associated 1 like 1)
- OCA2 (OCA2 melanosomal transmembrane protein)
- PTMA (prothymosin alpha)
- RAB18 (RAB18, member RAS oncogene family)
